# CPC006 PL21 6H-BRD-K19295594-11.1

Organism: Homo sapiens
Source: Enrichr library LINCS L1000 Chem Pert
Set type: genes differentially expressed after treatment with a drug or compound
Resource: https://clue.io/

Up-regulated or higher (111):
ARFRP1 AP2S1 APOBEC3G RAD50 EIF4B CCNC ARHGAP33 CDHR1 LSM14A DYNC2LI1 CLEC7A TRIM13 FTSJ1 PDLIM4 DRD2 ODAD2 ITGA8 CDC14B KDM4B HBB ZNF821 ASMT HHLA1 ADAM10 KCNQ1
ELAC2 MVB12B AP3S2 ANXA11 CDH3 ST3GAL6 EIF5A DBH DNTTIP2 PIP4K2A ARHGAP12 TRIB3 AAK1 FRY DGCR6L CD24 GLUD2 GRID2 SLC27A3 STX1A CD40 ADRA2A EI24 NUS1P3 PPIG
ASRGL1 JUN ELOC GORASP2 CNMD CHML C2CD5 GREM2 CBLL1 CYP2J2 EPS8 BAZ2A AK2 AIPL1 KXD1 FBXO9 INF2 PAX8 GYS1 PMP22 PTPRJ CCL25 ARHGAP32 RFC2 KLF9
B3GALT4 ACO2 CCND2 ALMS1 NPBWR2 MYLK RARB DDX49 IL22RA1 ADCY2 ITGB3 INPP5K RECK CLEC4A DPT IFNA2 ENPP1 AKAP13 SPICE1 GYG2 SOX4 PMPCA ZNF33B SIGLEC8 ADH5
PNLIPRP2 NR2F6 TBC1D1 SHB NRL CEP104 SNCA C2CD2L AIRIM ELP3 CENPN

Down-regulated or lower (47):
COMT, ZNHIT2, CFLAR, CTNNA1, PKLR, ZNF783, ALDH9A1, FEN1, HSPH1, ALDOA, DNAJC1, CDC45, ST7, CEP164, RGS10, BEND5, CYP2A7P1, IGHM, HINT1, PPP1R17, ABHD2, ZNF787, ETF1, ZNF79, ZNHIT6,
BSPRY, CETN3, NRXN2, CACNB2, KNOP1, CENPC, CYLD, CLEC1B, DPY19L2P2, MELK, EHMT1, CCL5, ZNHIT3, MMP1, ASF1A, CNGB1, EML3, BCKDHB, LHX1, DNASE2, BMAL1, HFE
